Organism: Homo sapiens
Source: Enrichr library Disease Perturbations from GEO
Set type: genes differentially expressed in disease samples or models against controls
Resource: http://www.ncbi.nlm.nih.gov/geo/

Up-regulated or higher (327):
ABLIM1, ACTG1, ACTR3, ADAR, ADGRG2, ADM, ADPRS, AFG3L2, AHCY, AKR1C3, ALDOA, AMZ2, ANXA1, AP2M1, ARF3, ARHGEF3, ARL6IP1, ARPC2, ASAP2, ASS1, ATP5F1A, ATP5F1B, ATP5F1C, ATP5MC1, ATP5MJ,
ATP5MK, ATP5PB, B4GALT5, BCL6, BLCAP, BST2, CALM2, CCDC6, CCT3, CCT6A, CD47, CD63, CD9, CDC123, CDIPT, CDK2AP1, CEBPB, CENPW, CFB, CFL1, CHMP4C, CHN1, CKS1B, CKS2, CLIC1,
CMPK2, CMTM6, COL13A1, COMMD7, COX5A, COX6A1, COX6B1, COX6C, COXFA4L3, CPNE1, CSE1L, CSNK2B, CT45A1, CT45A3, CTCFL, CUTA, CXCL10, CXCR4, CXXC5, CYAT1, CYC1, DAP3, DCAF6, DDAH2, DDIT4,
DDX21, DDX27, DDX47, DEK, DOK5, DPM1, DSG2, DSP, DUSP22, DYNLL1, ECHS1, EFNA1, EFNB2, EIF1, EIF2S2, EIF3H, EIF4A3, EIF4H, ELF3, ELOC, EMX2, ENO1, ENO2, EPPK1, ESRP1,
FAM171A1, FBL, FBXO21, FOXQ1, FTH1P5, FTL, GAPDH, GARS1, GATA6-AS1, GDI2, GGCT, GLO1, GNAI3, GNG5, GPI, GPRC5B, GTF3A, H2AC6, H2AZ1, H2BC12, HLA-C, HMGB2, HMGN2, HOXA5, HSD17B10,
HSP90AA1, HSP90AB1, HSPA1A, HSPA1B, IARS2, IFI27, IFITM1, IGHG2, IGKC, INTS13, IQGAP1, IRF2BPL, ISG15, ITGAV, JUP, KCTD12, KHDC4, KPNA2, KRAS, KRT18, KRT19, LAPTM4A, LAPTM4B, LCN2, LDHA,
LDHB, LINC02381, LYPD1, LYPD6B, MAGED1, MAL, MAL2, MAPRE1, MARCKSL1, MCM2, MCM3, MDH2, MELK, MEST, MIF, MMP12, MRPL15, MRPL3, MRPS24, MT-ATP6, MT-CO1, MT-CO2, MT-CO3, MT-ND2, MT-ND4,
MTCH1, MTHFD2, MUC1, NARS1, NCKAP1, NDRG1, NDUFA1, NDUFA12, NDUFA8, NDUFAB1, NDUFB5, NDUFB9, NDUFC2, NDUFS6, NET1, NGRN, NHP2, NORAD, NRBP2, NTF3, NUCLEOLIN, NUP107, OAZ1, ODC1, P4HA1,
PABPC1, PABPC3, PARK7, PCK1, PCLAF, PDCD10, PDRG1, PERP, PFKM, PFKP, PGAM1, PHB2, PLP2, PNMA1, PNMA8A, PNOC, POLR2B, POLR2H, POMP, PPA1, PPIA, PPP1CC, PRC1, PRDX1, PRDX6,
PRIMA1, PRKCI, PSAP, PSMA6, PSMA7, PSMB5, PSMC5, PSMD2, PTDSS1, PTGS1, PTPRO, PTTG1, PUF60, RAB13, RAB5IF, RAD21, RALA, RBBP7, RCC2, RCN2, RFC4, RPL30, RPL8, RPN2, RPS19,
RRM2, RSPO3, RUSC1, SACK1D, SCNN1A, SDC4, SDCBP, SEMA4B, SEPHS2, SFN, SGPL1, SINHCAF, SLC25A3, SLC25A5, SLC38A1, SLC38A2, SLC40A1, SLC6A13, SLPI, SMS, SNHG32, SNRPB, SNX6, SORT1, SPCS1,
SPCS2P4, SPINT2, SPON1, SRP9, SRSF9, SST, STARD7, STAT1, STAT2, STAU1, TFRC, THOC3, TM2D3, TMBIM6, TMEM100, TMEM14A, TMEM14B, TMEM50A, TMSB10, TOMM6, TP53TG3B, TPI1, TRIAP1, TUBA1B, TUBA1C,
TUBB, TUSC1, UBE2C, UBE2E1, UBE2E2, UBL5, UBP1, UCP2, UQCRC1, UQCRFS1, USP1, VDAC2, VEGFA, VOPP1, WBP11, WDR45B, WT1, XPO1, YTHDF1, YWHAB, YWHAG, YWHAQ, YWHAZ, ZBTB42, ZFPM2,
ZIC2, ZNF217

Down-regulated or lower (273):
UCA1, AMOTL2, ARMCX1, MICU3, EEF1B2, NDNF, EGR1, SFRP4, COL27A1, RPL36AL, RPL35, SHLD2, UBR1, MORF4L2, RPL36, RPS27, MALAT1, PDGFRA, DLX5, ACTA2, NBPF9, TTC3, HERPUD1, THUMPD1, PKDCC,
B2M, FMOD, CRYZ, ST3GAL5, HLA-DRB1, EEF2, WIF1, CTSK, ANXA3, RPLP2, PEG3, NTN4, CCN2, ST13, RPL31, GPRASP2, FAT1, BEX3, IER3, DDX17, SLTM, RPL34, NOTCH2NLA, VIM, RGL1,
RPS6, DUSP1, PRNP, ASRGL1, FSTL1, AMT, MIR23AHG, LOC100505650, PDGFD, HOXB3, OSR2, COL3A1, PAMR1, BTBD3, SH3BGRL, RND3, LUC7L3, CSRP2, RPL29, RPL32, FAU, SPARCL1, RPS14P3, COPB1, SPATA20,
H19, RPS3, PAPSS1, TOMM7, TFPI2, XIST, CIRBP, GABRP, TCF4, EIF3L, F3, TSPAN13, NACA, ACADVL, COL1A2, CD81, SAT1, RPL11, JUN, IGFBP7, SRSF6, ANXA4, PIGR, DYNC1I1, RPL23A,
ERRFI1, ZFP36, GOLGA8A, PKD1P1, SLC47A1, RNASET2, SGSM2, HNRNPA1, PGR, HIF1A, CCNL2, GOLGA8H, RPL36A, ARMCX6, RPL12, IFITM2, RPL38, SRSF5, TCIM, RPL10, UBB, PLPP1, TMEM123, SMAD9, RPS29,
TCIRG1, NACA4P, LUM, IFT80, RESF1, RPS15, RPL3, STX18, IRS1, ARGLU1, FOSB, TST, ALDH1A2, RPL5, FOS, ANAPC4, ZDHHC6, MFSD1, DSTN, RPL27A, RPL19, RPS27A, RBM24, NBPF15, BEX2,
TMSB4X, SELENOP, AP3S1, IFT20, PROM1, PLS3, DUSP2, ANKRD36B, WNT5A, RPL24, LGALS1, PALLD, ID2B, IL1R1, GBE1, PAM, TPT1, ESR1, SLC25A36, RPS11, RCN1, SOX17, ENOSF1, FAM8A1, PFDN5,
EDF1, MSX1, RPL17, SLC35A1, GASK1B, ITM2B, RHEX, MAFF, MMP7, RPS8, CXCL12, TPBG, TCEAL4, NOP53, LIMS3, LINC00621, MYADM, LOC100505776, GALNT4, RSRP1, ELAPOR1, MATN2, ARFGAP3, DCN, DLX6-AS1,
RPS17, TSC22D1, RGPD4, APCDD1, RPL13, PTTG1IP, SARAF, MMP26, RPS9, ACSL5, NBL1, SCGB3A1, FYB2, CDC16, BASP1, FAM169A, OLFML3, NDUFB8, RPS13, ENPP2, TMEM101, ARL6IP5, RPS23, CRISPLD1, BDH2,
SEC62, CNTN3, PGRMC1, PABPC4L, CRNDE, KIZ, RPL39, RPL41, RPS3A, RPS5, BEX1, WDR82, SLC39A6, SMDT1, CCN1, ID2, RPL27, NBPF14, ANXA5, CLU, REV3L, RPS20, SRP14, PGGHG, TXNIP,
PPIL3, DYNLT1, RBL2, ELP3, RPL28, GJA1, PCDH18, SCGB2A1, AMIGO2, RBBP8, RPS7, RPL9, CTSH, RASD1, RPL7A, NSA2, HNRNPH1, UGDH, LIMS3-LOC440895, PNISR, TMEM200A, ID3, RPS25

Gene set: endometrial cancer DOID-1380 human GSE17025 sample 848
Study: GSE17025
